# NPFFR2 knockdown 96h PC3

Organism: Homo sapiens
Source: Enrichr library L1000 Kinase and GPCR Perturbations
Set type: genes differentially expressed after knockdown, knockout, mutation or overexpression of the named gene
Resource: https://clue.io/

Up-regulated or higher (300):
ABCF2 ACHE ACSBG1 ACTL6B ACYP2 ADAMTS13 ADAMTS5 ADAP1 ALDH1L1 ALOXE3 ANGPTL2 ARHGAP28 ATP2B3 AVEN B3GNT4 BICRA BRCA1 BRSK2 CASP10 CASZ1 CBLB CCDC15 CCDC81 CCDC82 CCHCR1
CCL7 CDIP1 CDK5R1 CDKN2A-AS1 CEBPZ CEP250 CFAP45 CHD7 CLIC1 CNOT2 CNTNAP2 COL16A1 COLEC10 COQ8A COQ8B CRYBB2 CSNK1D DCAF15 DCLK1 DCTD DECR1 DELEC1 DGCR6L DMAC2L DPF3
DRD2 DTNB DUSP13B DUSP21 DVL2 DYNLT1 EEF2KMT ELAC2 ELP6 ENTPD7 EPB41 EPB41L1 EPB42 ERCC2 ERLIN2 ESR1 ETV6 EXOG EZH1 F2RL3 FAM120C FAM204A FAM90A1 FANCI FARP2
FASTKD4 FBXL18 FER1L4 FFAR2 FGL1 FLCN G0S2 GAPDH GAS1 GATB GCM2 GEMIN7 GIPR GJA4 GLCE GMEB1 GPR143 GPR21 GRIN1 GRK1 GRTP1 H1-5 H2AX H4C13 H4C7
H6PD HAP1 HEBP1 HELLS HLA-DOA HLA-F-AS1 HMMR HNRNPA3P1 HOXD12 HSD11B2 HSD17B7 HTR4 ICE2 IFT122 IFT27 IL12RB1 IL15 IL3RA ILKAP INPP4A INTS11 INTS15 IQCB1 ITIH2 KATNA1
KATNB1 KCNH1 KCNJ9 KCNQ2 KIR2DL4 KLHDC2 KLHL12 KLHL2 KRT19P2 KRT32 LARGE1 LARP7 LDAH LGALS9 LINC00260 LLGL2 LOC100506162 LOC100507619 LOC389906 LOC647070 MAL MAMLD1 MARCKSL1 MARK1 MAT2A
MCM6 MEAK7 MLN MMP15 MMS19 MPIG6B MRPL2 MSANTD2 MTHFR MTMR10 MXRA8 MYCBP2 MYCL MYO7B MYT1 NASP NCKIPSD NDUFA5 NDUFS4 NIPSNAP3B NOL3 NOL7 NOLC1 NOSIP NRL
NSMAF NTRK3 NUP43 OPRD1 OPRK1 OR7C1 OR7E47P P2RX7 P3H1 PCDHB1 PCDHGA10 PDCD11 PDE4C PDPK1 PEX11A PGCKA1 PHF20L1 PHKG1 PIK3R5 PITX3 POGLUT1 POLG2 POLL PPIE PPIEL
PQBP1 PRAMEF12 PRB3 PRDM11 PRDM12 PRO2964 PRPH2 PRSS23 PTGER3 PTGIR PYCARD RACK1 RAI14 RAP1A RAP1GAP RAP2A RBM22 RFPL1 RIN3 RIPOR2 RNF170 RPL13 RPL35A RPL7A RPL9
RPLP2 RPN1 RPS2P45 RUNX1T1 RUVBL1 S100A4 SBNO1 SCYL3 SEC14L1 SEC14L5 SEC22A SECISBP2 SERPINA3 SKIC3 SLC12A4 SLC1A4 SLC37A4 SLC41A3 SLC4A5 SLC52A1 SMYD3 SNAP25 SNAP91 SNRPB2 SNX10
SPACA1 SPIN2A SSTR3 STARD8 STK38 STYK1 SYT12 TAB1 TAF1 TCEAL2 TEX13B TEX15 TF TIAL1 TIMM17A TIPRL TNIP2 TNKS TRAPPC6A TRIM2 TTC19 TTC21B TTLL7 TUBB4A TULP3
TXNIP UBE3B UBXN7 UCP1 UGGT2 UPF2 VWA7 WBP2 WDR25 WDR5B WNT6 XRCC4 XRCC6 YWHAQ ZC3H7B ZFP2 ZNF132 ZNF250 ZNF280B ZNF331 ZNF518A ZNF532 ZNF667 ZSWIM1 ZZEF1

Down-regulated or lower (300):
BAHD1, VDR, THOC7, MAPK1IP1L, B9D2, WASL, ZZZ3, UNC93A, KCNG2, MPPED1, USP39, APOF, MIA3, SLC7A1, SAMD4B, PPP2R5A, EFCAB14, GRIK4, FMO3, FETUB, CDKN2D, CHMP7, TMEM121, CTAGE9, TOR4A,
REST, TAS2R7, MST1L, TMUB2, KRT37, CHRD, VPS13D, ULBP1, CNOT1, SMC1A, TMEM267, PDLIM3, PCDHGB5, LTB4R, CEMIP2, SETD1A, MED31, WDR26, RBBP6, GARNL3, NECAP2, EPB41L4A, PPP1R2C, PRM1, ICMT,
NOL6, LMAN2, TBR1, SSR2, TSSK1B, ARSJ, B3GAT3, UBE3C, SLCO1C1, FIBP, CPEB3, BCAR3, TSC22D2, HAO1, CPN2, IFNA2, DPH2, BSN, GYS2, DONSON, ZBTB39, CHKA, MIA2, NUDT7, WDR59,
TONSL, AASS, EMC3, CD44, HAB1, XIAP, NUP62CL, OTUB2, DNM1, NAB2, SPR, FAM110D, BDKRB2, TXLNG, LBR, SH3BP1, GABBR2, GPR45, COL19A1, YTHDC2, SLC38A3, IGFBP7, METAP2, KIFC1, ACVR2B,
GADD45GIP1, CPS1-IT1, SPRED2, ENOPH1, SPRYD7, SCAI, SMARCD2, RNF38, LSM12, SLC25A32, ARSB, CELSR3, PVR, ZNF696, NUDT4, SNAPC2, NPAS3, SLAMF7, COPS7B, CSNK1A1, CADPS, RNF8, MUC8, ROBO4, DHX8,
KRT3, GABRQ, SZRD1, KCNA10, NISCH, CHAC1, RANGAP1, DNAJC7, RHO, DKKL1, PRORP, IFNA1, TMEM40, CXCR5, SLC6A15, PML, PRSS50, PTBP3, TLE1, SOCS7, FCAR, MAX, PACC1, ADAM20, CASP9,
SLC22A6, LAMC2, ABCC3, PADI4, LGALS13, TIMM9, TNFRSF10D, SLC16A10, NRF1, EIF2AK2, MDFI, CFL1, HRH1, PPM1A, SACM1L, PPP6R1, TNP1, PHTF1, UBE3A, MTHFD2L, KLF17P1, SOX15, IGF2-AS, CCDC28B, PEX12,
VIM, STAP2, H3C3, COQ10B, RPS24, PAPOLG, FKTN, KHK, PSMD6, CBR3, TPRA1, ZBTB7B, NCLN, MTMR3, RALA, TIMP2, SRP72, TMEM242, TAF5, CHD1L, EMC1, APBA1, BLZF1, RRP1B, POLR1F,
TLR4, FURIN, NUP88, CYP2W1, LYPLA2P1, ZNF212, RPL6, ULK4, TECTA, LRRC75B, ADO, SIRT6, VWA8, FOXC2, SPRR2C, CAPZB, LINC03124, NIPBL, PPP2CB, EIF4G2, PPP4R2, SLC35F2, ZNF343, DEDD, ZNF223,
TRAV8-3, EID1, DISC1, PRSS53, AGMAT, SIGIRR, TRAPPC10, RAP2C, CNOT4, CCL25, IARS1, LOC100131825, KCNK7, RRP15, SMARCA2, INSL4, ZCCHC4, RBM34, SCAND2P, NALF1, SLC29A2, ACTL7B, ETF1, ARMCX4, PSEN2,
RPL12, DPYS, TPSG1, IGLV6-57, ADH1A, SNAP23, KRT31, PCSK7, ARHGEF26, PLEKHH3, BAD, CYP2A13, TCF3, GPR15, ELF1, ELK1, TCF15, BRD7P3, NUP58, PEX13, ZSCAN12, GPRASP3, PITPNM3, TAS2R16, NUP188,
AAMP, ETV3, SPTLC1, ABCF3, MAP3K9, YIF1B, SCTR, FTCD, OCRL, GOLGA2P5, MAK, TGOLN2, COL8A1, SLC8B1, MIEF1, ADGRF1, TMEM50A, CD46, HSF2BP, NCK2, PDE3B, GRM1, QPRT, BTNL3, SRSF4
